Organism: Homo sapiens
Source: Enrichr library Sciplex Drug Perturbation Signatures 2025
Set type: genes differentially expressed after treatment with a drug or compound
Resource: https://jaspar.elixir.no/

Up-regulated or higher (500):
ATXN1 AFF4 PPDPF FDPS ARRDC1 XIAP AKAP13 PRKDC MYCBP2 STRN3 HRNR RAD23B SERPINA3 DOCK6 SDC1 SULT2B1 CSNK1D MRTFA ADAM17 CLEC16A POMGNT1 PMEPA1 PACS1 KIAA1217 PLEKHA5
E2F7 DYNC1H1 INPP4B RFX7 MACF1 CBX5 TBK1 RIC1 CLSPN RPS4X YARS1 GALNT10 TANC1 MSH3 CENPP PREX1 ANXA4 RPL26 DNMT3A ETFA NBPF14 LIMK2 GNB2 RC3H1 RPL12
EEF1A2 CHCHD2 MINK1 CAMSAP2 FLNA KDELR1 SEZ6L2 MFGE8 PPM1D ZNF217 PTPRE IKBIP UQCRH MKLN1 ZMAT3 USP8 ANKS1B YPEL2 DNAJC3 HOMER1 S100A14 VCP FNDC3B STAT3 NIBAN2
ARSD PHTF1 PKM TUBA1B SRRM2 DNASE2 NCAPG2 CCAR1 RRP1B BAZ1A PPP1R13B USP32 PRICKLE2 APPBP2 PFN1 EGFL7 SPPL3 AP1S3 RPN2 ATOSA REXO2 PDE8A BAIAP2L1 UCP2 ANKRD13D
VPS45 RCOR1 FANCI GOLGA4 POTEF TMX4 CAMK1D ZNF106 ARL15 IQANK1 TRAM1 HM13 MBNL2 IGF1R RBM14-RBM4 POLH WNK1 FXYD3 HERC4 PRDX2 ESYT2 BRCA1 SMURF1 SLC7A2 ZFR
IVD VTI1A PRRC2C WAC PHLDA3 SMIM14 NPLOC4 NFE2L1 SEC24B ATXN7 ARPC2 TUBB4B PPIB RPS18 GNB5 RNF19A AVL9 TAGLN2 SEPTIN9 FBXO22 RPL7A PTPN13 RPL7 S100A11 ENO1
SCAMP2 ATG10 ATP6V0B CALU SKIL CPLANE1 LGALS12 NPNT SLC9A7 PTPRK SHC4 MEA1 SLCO3A1 SERINC3 ITSN2 GNAS SLC39A6 MDM2 LIMS1 SCAPER TPD52 PRKD2 METRN TAF2 RPS20
GAN EIF4G1 ADGRG6 GTF2H3 DOCK5 ACTR2 SLC12A2 CD59 AP2M1 TMSB10 PPM1E DNPEP CPT2 HSP90AB1 CD81 GPRC5A PEDS1 SPTAN1 ATRAID TLK2 ITGA2 MXD4 HERC2 SORT1 HELZ2
SFXN5 KIAA0513 SERINC5 TFRC TGOLN2 HSP90AA1 SEMA3B NF1 RSL24D1 NUCB1 TNFRSF12A TOM1L2 RAD9A CASK UBL4A ZKSCAN1 F11R TLE5 UBE4A ATAD2B HLA-E SMG6 NFAT5 ZMYND8 SLC41A2
ABHD12 EEA1 MKNK2 CLDN7 TIMP1 DTNB TP53INP1 NHSL1 BMP7 JMJD1C CRIM1 FBXL17 PABPC1 METTL8 ASCC3 CALM1 PPP2R2C NECTIN2 UNK HECTD4 USP34 COP1 PHLDA2 TBC1D8 PPP2R2A
YME1L1 RALGAPA2 RABGAP1L LRRC58 ORAI2 PAWR CKAP4 ARHGAP21 LITAF ITPRID2 PERP ERGIC3 ZHX3 UNC13D PXDN ENPP1 MRPL13 BCAS1 SNX4 MED13 RAB1A LY6E CEP128 GAREM1 RAB31
HDLBP CDC42BPB UBE2H SESN2 DDB2 GIPC1 HS6ST3 GGA3 ITM2B TRIM33 LMNA ABCC3 BCL9L CLTC CSE1L GINM1 SPATS2L CAPN8 ERBB4 MDGA2 HDGFL3 TMOD3 PAPSS2 RABGAP1 PSMD1
ITGB4 CTNND2 GPR137C CAPNS1 KRT8 NRP1 SLC25A5 FOXO1 SPIDR GTF3C1 SUCO LAMP2 PRKCA SPINT1 KRT81 CCNT1 IDH2 BMPR2 PIGT CLU NSMCE2 BRI3BP SLC31A1 MLEC COBLL1
WSB1 DIP2B TNIK LRP10 PHACTR2 IQGAP1 RPS6 PPL FAM168A ABCA12 MBD5 NINJ1 CYBC1 WDR37 CENPB DENND4C GRINA HIPK2 NT5C2 SLC25A16 ADGRV1 RPLP0 TPI1 CDR2 BRCA2
SSH2 SLC25A1 GAPDH DGKH TFDP2 TANK AP2S1 NVL CALR FNBP1 PNKD GDF15 PIK3CB STAM2 ZC3H13 RAD51C LRPAP1 ZNF638 MED12L ASAP1 PCSK6 TOP1 KRT80 SNRNP70 TMBIM6
GPD2 RPS17 ATP6V0E1 SPG7 UNC45A RPL15 ACIN1 HACD2 NSD1 REV3L XPC AAK1 TRRAP ABCC5 GANAB LCOR PDIA4 SPIRE1 RPL29 BDP1 RACK1 TAOK3 VMP1 CPE MARK3
CD63 BRIP1 CDC42SE1 SLC4A2 UBXN2A CMBL MARVELD3 TRIM56 PEAK1 SFMBT2 FAU RPSA RPN1 PCDHB16 CEMIP2 NFATC3 PA2G4 KDM5B DST VPS72 N4BP3 S100A10 MAVS SMAD3 NIPBL
BRWD1 DSPP PTPN3 KRT18 CCNG1 RPS21 DCAF6 MUSK MYL6 DNAJC5 RRM2B ATP2A3 ARHGAP18 DNAJC22 PDIA3 SEC16A RDX SPPL2A N4BP2L2 ZNF609 GAPVD1 THRB TRIP12 UEVLD FDXR
RPL28 MBD4 ERC2 SPECC1 NEO1 KCNK1 ELL2 LOC112694756 SYTL2 PSMD6 GFUS PSME4 HSPB1 SESN1 ALCAM NDUFAF6 FBXL18 PHIP TUSC3 HSDL2 PRPSAP1 B4GALT1 KTN1 PCYOX1 ATP2A2
QPRT DENR RECQL BRD2 IMPDH2 ZSWIM6 MARK2 ASTN2 FGD4 GALNT2 HCFC1 RABL6 PGRMC1 USP15 TCF12 HEATR6 MYO1E RPS8 RHOD CUL2 AFF1 CDPF1 DIP2A POLE2 SNTB2

Down-regulated or lower (500):
A4GALT, ACBD6, ACTN1, ADAMTS19, ADCY1, AEBP2, AGAP1, AGO2, AGR2, AGR3, ANKRD17, ANTXR1, AOPEP, AP4E1, APBB2, AREG, ARFGEF1, ARHGAP24, ARHGAP35, ARID1A, ARID2, ARL6IP6, ARMC9, ARSG, ASPM,
ATAD2, ATF7IP, ATL2, ATP5F1A, ATP8A2, ATRNL1, AURKA, BAG3, BCAS3, BCAS4, BIN3, BLOC1S6, BST2, BZW2, CA2, CACNG4, CAPZB, CAV1, CBX4, CCDC125, CCDC170, CCDC91, CCNB1, CCT2, CDH18,
CDK13, CDK5RAP2, CDV3, CELSR2, CENPE, CENPF, CFAP44, CFDP1, CHCHD3, CHD4, CHD6, CLASP1, CLIC4, CNKSR3, CNOT4, COBL, COL12A1, COMMD10, COX6C, CREBBP, CSDE1, CSTPP1, CTBP2, CTSD, CUEDC1,
CUL3, CUX1, CYP1B1, CYP20A1, DAPK3, DCAF4, DLC1, DLGAP5, DNM2, DNMBP, DSCAM, DTD1, EAPP, EARS2, EEF1B2, EEIG1, EHMT1, EIF3A, EIF3I, EIF4A2, EIF4E, ELAPOR1, ELOVL6, ELP2, EMP2,
ENSA, EPB41L5, EPHA4, EPHA7, EPHB1, EPRS1, ERBIN, ERGIC1, ESR1, EVL, EXOC2, EXOC4, EXT1, EZH2, FAM120A, FANCC, FARS2, FARSB, FGF13, FHIT, FIGN, FKBP4, FLNB, FOXK1, FOXO3,
FRYL, FZR1, GAB2, GALK2, GAS2L3, GATA3, GDPD1, GFRA1, GLCE, GPC6, GREB1, GREB1L, GRHL2, GSTO2, GTF2I, GULP1, H1-10, H1-3, H2AC6, H3-3B, H4C3, HEATR5B, HELB, HIF1A, HIVEP3,
HMCN1, HMMR, HNRNPA2B1, HNRNPC, HNRNPD, HNRNPU, HS3ST3A1, HUWE1, IFI27, IFI6, IGFBP4, IGFBP5, IKBKB, IMMP2L, INTS12, IRS1, IRS2, IRX3, JAK2, JARID2, JUP, KARS1, KAT6B, KCMF1, KCNK5,
KCTD3, KDM2B, KDM7A, KIF11, KIF13A, KLHDC10, KLHL24, KMT2C, KPNA2, KRT19, KSR2, LAMP1, LARGE1, LARP1, LARP4B, LCMT1, LCORL, LGALS3BP, LIN52, LLGL2, LPP, LRBA, LRP1B, LRPPRC, LSM14A,
LYPD6, LYPD6B, MALRD1, MAML3, MAP3K1, MAP3K20, MAPT, MARCHF1, MAST2, MAST4, MAZ, MB21D2, MBOAT1, MBOAT7, MBTD1, MCCC1, MCM5, MDN1, MED13L, MEGF9, MEIS1, METTL16, MICU1, MIPOL1, MIS18BP1,
MLH3, MLLT10, MLPH, MPP2, MPP7, MSI2, MTCL2, MTUS1, MUC16, MYH9, MYO9A, NAA25, NAALADL2, NACA, NAMPT, NAV1, NBEA, NCAPD2, NCKAP5, NCOA3, NCOA5, NCOR1, NFIA, NFIB, NHERF1,
NMD3, NOP56, NOP58, NOS1AP, NPM1, NR2C2, NR2F2, NR4A1, NR6A1, NRCAM, NRDE2, NRG3, NRIP1, NT5DC3, NTAQ1, NUBPL, NUDT3, NUP133, NXNL2, OGA, OPA3, ORC4, PACSIN2, PAN3, PARD3B,
PARD6B, PATJ, PBX1, PCDH7, PCED1B, PCLO, PDSS2, PFKFB3, PGCKA1, PHB1, PHF14, PHF21A, PICALM, PIF1, PIK3R1, PITPNC1, PKP4, PLCB1, PLK2, PLXDC2, POGZ, POLG2, PPA2, PPCDC, PPM1H,
PPM1L, PPP1R12A, PPP1R9A, PPP2R5C, PPP2R5E, PPP3CA, PRKAG2, PRKCE, PRR11, PRRC2B, PRSS23, PSMD5, PSMD7, PSPC1, PTBP2, PTCD3, PTGES3, PTK2, PTPRG, PUM1, PUM2, PUS7, R3HDM1, R3HDM2, RAB10,
RABEP1, RAD18, RAD21, RAD51B, RAP1A, RASGEF1B, RASGRP1, RASSF8, RBL1, RBM15, RBM3, RBM39, RBM6, RERG, RFX3, RGS3, RHEB, RHPN2, RIN2, RIPK2, RMND1, RNF150, RNF24, RORA, RPL27,
RPL32, RPL35, RPL38, RPLP2, RPRD2, RPS12, RPS27A, RREB1, RSRC1, RTN4RL1, RUVBL2, SACK1B, SAE1, SAFB, SAPCD2, SASH1, SBF2, SCD, SDK1, SEMA3C, SEMA5A, SENP6, SERPINA2, SETD1B, SF3B1,
SF3B3, SFPQ, SFXN2, SHANK2, SHISA9, SHROOM3, SHTN1, SIK3, SKA2, SLC24A3, SLC25A25, SLC35D4, SLC37A1, SLC38A1, SLC38A12, SLC4A10, SLC6A14, SLC9A2, SMYD3, SNRPD2, SNX29, SOX4, SP3, SPNS1, SPTBN1,
SPTSSB, SREBF2, SRSF2, SRSF3, SSR1, SSR4, ST8SIA6, STARD10, STARD13, STC2, STRBP, SUCLG2, SULF1, SULF2, SUMF1, SUPT20H, SYT1, SYTL4, TAC4, TAF3, TAMM41, TANC2, TBC1D5, TBC1D9, TBL1X,
TBL1XR1, TCF25, TCF7L1, TENM3, TET2, TFF1, TGFB2, THADA, THBS1, THSD4, TLE3, TMCC1, TMEM117, TMEM120B, TMEM164, TMEM248, TMSB4X, TNPO1, TNRC6B, TOP2A, TOP3A, TPBG, TPD52L1, TPM1, TPM4,
TPR, TRA2B, TRPS1, TSC22D1, TSTD1, TTC27, TUBD1, TULP3, TULP4, UBB, UBE4B, UGCG, UGDH, USP25, USP6NL, UTP18, VAMP2, VGLL4, VKORC1L1, VPS13B, VPS28, VWA8, WASHC5, WDR20, WDR89,
WEE1, WIPF1, WIPI2, WWC1, WWOX, WWP1, WWP2, XBP1, XKR6, XPO5, XYLT1, YWHAZ, YY1, ZC3H18, ZCCHC7, ZFHX3, ZFP36L2, ZNF292, ZNF33B, ZNF407, ZNF516, ZNF652, ZNF703, ZNRF1, ZRANB3

Gene set: MCF7 RALTITREXED 10NM 24H
